Organism: Homo sapiens
Source: Enrichr library Sciplex Drug Perturbation Signatures 2025
Set type: genes differentially expressed after treatment with a drug or compound
Resource: https://jaspar.elixir.no/

Up-regulated or higher (499):
ABCA12, ABCC5, ABHD12, ACAP3, ADAM9, ADAMTS19, AFF1, AHI1, AHNAK, AIFM1, AK3, AKR1A1, ALCAM, ANAPC7, ANK3, AP2A2, AP2M1, APRT, ARHGAP24, ARID2, ARID5B, ARL15, ARMC8, ARMC9, ARPP19,
ARSD, ASTN2, ATF7IP, ATG7, ATM, ATN1, ATOSA, ATP13A1, ATP1A4, ATP2A3, ATP6V0D1, ATRNL1, ATXN1, AUP1, BABAM2, BAZ2B, BBX, BCAP31, BCAR3, BCAS2, BCAS3, BICDL1, BRAF, BRWD1, BRWD3,
BSG, BTRC, CAB39L, CACNG4, CAMTA1, CAPN7, CAPN8, CC2D1A, CCAR1, CCSER1, CCT5, CD63, CD9, CDC27, CDC42BPA, CDC42SE1, CELSR1, CEP350, CERCAM, CERS2, CFAP161, CHD9, CHKA, CKAP4, CLASP2,
CLIC4, CMBL, CNKSR3, COPA, COX5A, COX5B, COX7C, CRABP2, CROT, CSDE1, CST3, CTNNA3, CTSD, CYB561, DCAF10, DCPH1, DCTN1, DDAH1, DENND1A, DENND4C, DIAPH2, DICER1, DNMBP, DPAGT1, DPM2,
DPP8, DRAM1, DTNBP1, DYNC2I2, ECPAS, EEIG1, EHMT1, EIF2B2, EIF4EBP1, EIF4G3, ELAPOR1, ELL, ELOVL2, EML5, ENOX2, ENSA, EPB41, EPB41L2, ERBB4, ERC2, ERLIN2, ESR1, ETFA, ETV6, EXOC6B,
EXTL3, FAF2, FAM107B, FAM13B, FAM193A, FAM53B, FAR1, FARP1, FBP1, FDPS, FGF12, FGF13, FIGN, FKBP4, FLNB, FXYD3, GALNT6, GALNTL6, GAN, GATA3, GLCCI1, GNAS, GNPTAB, GOLGA8B, GOLM2,
GPC6, GPD2, GPR137C, GREB1L, GRID1, GRIK5, GSN, GULP1, H2AC6, H2BC5, H3C4, HDAC7, HDAC8, HECW2, HERC1, HIP1, HMGCR, HMGCS1, HNRNPK, HOMER1, HOOK2, HRNR, HS3ST5, HS6ST1, HSPA9,
HSPB1, IARS2, ICA1L, ICMT, IDH3G, IGFBP4, IGFBP5, INO80D, INPP4B, IRS1, ISG20L2, ITPRID2, JTB, KAZN, KDM5B, KIF21A, KITLG, KRT18, KRT19, KRT8, KTN1, LAMTOR4, LDLRAD4, LEMD3, LGALS12,
LGALS3, LLGL2, LMBR1, LMBRD2, LMF1, LMNA, LNX1, LPCAT3, LRBA, LRP1B, LRSAM1, LSM4, LTBP1, LURAP1L, MACROD2, MALRD1, MAML3, MAN1A1, MAN1B1, MAP3K3, MAP7, MAPK3, MAPK9, MAPKAP1, MBNL3,
MBOAT7, MCL1, MDM2, MECOM, MED23, MELK, METRN, MFAP1, MFSD11, MGAT4A, MGP, MISP, MLLT10, MLXIP, MMAB, MORF4L2, MPP2, MPP7, MRPL10, MRTFB, MSI2, MSMB, MUC1, MYL12B, MZT2A,
N4BP2L2, NAALADL2, NAPEPLD, NCOA1, NCOA3, NDUFS8, NECTIN2, NFAT5, NFE2L2, NFKBIZ, NINJ1, NIPBL, NME7, NPDC1, NPLOC4, NPNT, NRCAM, NRG3, NSD2, NUFIP2, NXNL2, OGT, OSBPL11, OST4, OTUD7B,
P4HB, P4HTM, PACS1, PAFAH1B1, PALLD, PARD3, PBX3, PCDHB16, PCSK2, PDCD4, PDIA6, PDZD8, PDZRN3, PEDS1, PERP, PFN1, PGPEP1, PHACTR2, PHIP, PHLPP2, PIP5K1C, PITPNA, PKM, PLCXD3, PLEC,
PLOD2, PLPP1, PLXDC2, PLXND1, POFUT4, POLR2J3, PPDPF, PPIB, PPM1D, PPP1R13B, PPP1R13L, PPP1R21, PPP2R2C, PRDX1, PRKAG1, PRLR, PROC, PRXL2A, PSMA5, PSMB1, PSMD4, PTBP2, PTOV1, PTPN3, PTRH2,
PWWP2A, QRICH1, RAB14, RAB31, RAB3D, RABEP1, RABGAP1, RALGAPA1, RAPH1, RASAL2, RBCK1, RDX, RELL1, REPS1, RERE, RETREG3, RGS17, RGS3, RGS6, RHOC, RIC8B, RICTOR, RNASEH1, RNF10, RNF111,
RNF130, RNF19A, RNF41, ROBO1, ROCK2, RPL14, RPL35A, RPLP1, RPN1, RPRD2, RPS3, RPS5, RSRC1, RSRP1, S100A10, S100A11, SARAF, SARS2, SCAPER, SCD, SCUBE2, SDCCAG8, SEMA5A, SESTD1, SETD2,
SFTPA2, SFXN2, SH3GL1, SHISA5, SLC19A2, SLC24A3, SLC25A1, SLC25A29, SLC27A4, SLC38A1, SLC38A2, SLC39A11, SLC39A6, SLC3A2, SLC44A2, SLC52A2, SLC75A1, SLTM, SMARCC2, SMIM14, SMYD3, SNRNP70, SNX14, SNX3, SNX6,
SPATS2, SPDEF, SPOPL, SPTSSB, SRPK2, SRSF3, SSR4, ST3GAL2, ST6GALNAC2, STAG2, STAM2, STARD10, STARD13, STC1, STC2, STK38, STRN3, STUB1, SULF2, SUMF1, SUPT6H, SUSD6, SYNGR2, SYT7, TACO1,
TAF7, TBC1D10A, TBC1D9, TBK1, TEAD1, TERF2, TESK2, TET2, TFF3, THOC2, THRB, THSD4, TINCR, TJP3, TMCC1, TMEM131, TMEM170A, TMEM245, TMEM64, TMTC2, TNFRSF10B, TNFRSF11B, TNK2, TNRC18, TPBG,
TPM3, TRAFD1, TRERF1, TRIB3, TRIQK, TRPS1, TTBK2, TTC28, TTC6, TUBB4B, TUBD1, TXNIP, UBAP1, UBC, UBR4, UGDH, UNK, UQCRC2, UQCRQ, USF3, USP12, USP32, USP34, USP47, VAV3,
VPS13A, VPS13C, WASL, WDFY3, WDR44, WWP1, XRCC5, YWHAZ, ZBTB10, ZBTB4, ZCCHC7, ZDHHC12, ZDHHC20, ZDHHC9, ZHX3, ZMAT3, ZMYND11, ZMYND8, ZNF148, ZNF37A, ZNF425, ZNF765, ZNF804B, ZYG11B

Down-regulated or lower (497):
ACBD6, ACSL3, ACTG1, ACTN4, ADAR, ADGRG6, ADIPOR2, ADNP, AGAP1, AGO2, AGO3, AGR2, AKAP9, ALMS1, ANAPC5, ANKRD11, ANLN, ANO10, APBB2, APOD, APPBP2, ARFGEF1, ARFGEF2, ARFGEF3, ARHGAP1,
ARHGAP11B, ARID1B, ARPC2, ASAP1, ASAP2, ASCC3, ASPM, ATAD2, ATG13, ATP2A2, ATP2B1, ATP8B1, ATP9A, ATXN7, ATXN7L1, AUTS2, AZIN1, B4GALT1, BASP1, BDP1, BIRC6, BMP7, BMPR2, BPTF, BRCA1,
BRIP1, BTBD1, CA12, CALCR, CALR, CANX, CCND1, CDC73, CDT1, CELF1, CENPP, CERS6, CHD4, CHD7, CLASP1, CLSTN1, CLTC, CNOT10, CNOT4, COBLL1, COP1, COX8A, CREB1, CRIM1, CSE1L,
CSNK1G1, CSNK2A2, CTNND2, CUL3, CYRIB, DCAF1, DCAF7, DCLRE1C, DDX6, DGKH, DGKZ, DHX9, DLGAP4, DNAJC2, DNAJC5, DNMT3A, DNPEP, DPH6, DSCAM, DSPP, DTNB, DYM, DYNC1H1, EEIG2, EFL1,
EIF1, EIF2AK2, EIF3A, EIF3H, EIF4B, EIF4G1, EIF5B, ELOF1, ELOVL6, ENO1, ENOSF1, EPPK1, EVL, EXT1, EZR, FAF1, FAM120A, FAM174B, FAM20B, FANCA, FANCC, FANCI, FBXL18, FBXO11, FLNA,
FOXO1, FOXP1, FRMD5, FRYL, FUBP1, FZR1, GABPB1, GAPDH, GCN1, GFOD1, GFRA1, GGA2, GLE1, GLG1, GLYR1, GMPS, GNA12, GNB2, GPD1L, GPHN, GPRC5A, GRB2, GREB1, GSE1, GSK3B,
H1-10, H3-3B, HACD2, HDGF, HDGFL3, HEATR6, HECTD4, HELLS, HERC2, HIBADH, HIF1A, HIPK2, HLA-E, HMCN1, HMGN1, HNRNPA1, HP1BP3, HS3ST3A1, HSP90AA1, HSP90B1, IFI27, IFI6, IFITM3, IGF1R, IMMP2L,
IQGAP1, IRF2BPL, ISG15, ITCH, ITGA2, ITGB1, ITPA, ITPK1, JARID2, KAT6B, KCNK6, KDM3B, KHDC4, KIDINS220, KIF1C, KIF5B, KMT2A, KMT2C, KMT5B, KNTC1, KRT80, LARP1B, LCOR, LDLR, LGALS3BP,
LIMS1, LITAF, LNPEP, LOC102724023, LONRF2, LRPPRC, LRRFIP1, LSR, MACC1, MAP3K20, MAP4, MAP4K4, MAPK1IP1L, MAPK8, MAST4, MB21D2, MBTD1, MDN1, MED13, MED13L, MEF2A, METTL8, MGAT5, MGMT, MICAL3,
MIDEAS, MIS18BP1, MKI67, MON1B, MROH1, MRPS18B, MSH2, MTDH, MTHFD1L, MTPAP, MTR, MTSS1, MYH9, MYO1B, MYO1E, MYO5A, NCAM2, NCAPG2, NCOA6, NDUFAF6, NEBL, NF1, NFATC2, NFE2L1, NHP2,
NLN, NOC2L, NOL11, NOLC1, NOP58, NOS1AP, NPAS3, NPRL3, NR3C1, NRP1, NSD1, NT5C3A, NUCKS1, NUP210, NUP214, OGA, OSBPL10, PA2G4, PABPC1, PAK4, PAWR, PCSK6, PDE8A, PDIA3, PDS5A,
PDSS2, PFKP, PGRMC2, PICALM, PIEZO1, PIP4K2A, PITPNC1, PKIB, PKP4, PLCB1, PLXNA4, POLE2, POLK, POTEF, PPM1E, PPM1G, PPP1R12A, PPP2R5C, PPP6R3, PRC1, PRDX5, PREX1, PRICKLE2, PRKAR1A, PRKCE,
PRKDC, PRKRIP1, PRP4K, PRR11, PRRC2B, PRRC2C, PSEN1, PSMD1, PSME1, PTBP3, PTGES2, PTMA, PTPN11, PUM1, PUM2, PUS7, QKI, RAB10, RAB22A, RACK1, RANBP17, RAPGEF2, RB1, RCOR1, RERG,
RHPN2, RMND1, RNASE1, RNF168, RNF213, RNF216, RNF24, RNPS1, RPL11, RPL12, RPL15, RPL27A, RPL30, RPL32, RPL37A, RPL38, RPL5, RPL8, RPLP2, RPN2, RPS11, RPS18, RPS19, RPS2, RPS6,
RPS6KA5, RPS7, RPS8, RREB1, RRP1B, RSBN1L, RUNX1, SACK1B, SAMD4A, SASH1, SATB2, SCMH1, SDK1, SEC11A, SEC16A, SEC22A, SEC31A, SEMA3C, SENP6, SEPTIN9, SERBP1, SERINC5, SERPINA2, SET, SETD5,
SETDB1, SETX, SF3B2, SH3BP5, SH3RF1, SHANK2, SHISA9, SHTN1, SIN3A, SIPA1L1, SIRT1, SLC1A5, SLC25A21, SLC25A24, SLC38A9, SLC4A10, SLC7A1, SLC7A2, SLC7A5, SLF2, SMC1A, SMC4, SMIM44, SMURF1, SND1,
SNRPB, SNU13, SOX4, SPPL2A, SPTBN1, SPTLC2, SRP54, SRPK1, SRRM2, SSR2, ST3GAL1, STK24, STRBP, SUFU, SUPT16H, SVIL, SYNE2, SYNJ2BP, TAF2, TANC2, TATDN1, TBC1D5, TCF7L1, TCF7L2, TENM3,
TFF1, TGFB2, THADA, THBS1, THRAP3, TIAM1, TJP1, TJP2, TLK2, TMEM150C, TMOD3, TMPO, TNPO3, TOMM20, TOP2B, TPI1, TPM1, TPM4, TPR, TRAPPC12, TRIM33, TRIM37, TRIP11, TSEN2, TTLL10,
TUBA1B, TUBB, TUT7, TXLNG, UBAP2, UBE2G1, UBE2G2, UBE2Z, UBE3C, UBL3, UBR5, UBTF, URI1, USP53, USP8, UTRN, VAV2, VDAC1, VGLL4, VKORC1L1, VMP1, VPS39, VPS53, VRK1, WAPL,
WASHC5, WDHD1, WDR43, WWC1, XPO1, XYLB, YY1, ZBTB35, ZFHX3, ZFP36L2, ZNF146, ZNF217, ZNF292, ZNF518A, ZNF609, ZNF638, ZNF652, ZNF703, ZNF75D, ZNRF3, ZRANB3, ZSWIM6

Set: MCF7 ITSA-1 1ΜM 24H
